pentoxyverine
Homo sapiens, DSigDB

Evidence: expression signature from Connectivity Map microarrays

Down in HL60 cells (10):
API5, CASP2, CCNE2, EIF2S3, ERLIN1, FLI1, LMAN1, NXT2, PDK1, UBXN4

Down in PC3 cells (1):
- NSD2 (nuclear receptor binding SET domain protein 2)
